# 6hr ajmaline

Organism: Rattus norvegicus
Source: Enrichr library TG GATES 2020
Set type: genes differentially expressed in rat or human cells and tissues after a compound
Resource: https://toxico.nibiohn.go.jp/english/

Genes (342):
Abcc4, Abhd2, Ablim1, Abtb3, Acaca, Acmsd, Acvr1, Adarb1, Adgrv1, Adrm1, Afg1l, Agap1, Akr1c1, Akr1c3l1, Alas2, Aldh18a1, Alox15, Ammecr1l, Anks1a, Ap5b1, Apbb2, Aplp2, Arap2, Arb2a, Arhgap18,
Arhgap26, Arhgap42, Arid1b, Arid4a, Arl13b, Arl15, Arl4a, Arrdc3, Asb5, Ascc3, Asph, Tat, Atg7, Atl1, Atp1b1, Atxn7l1, Azin2, Bbs2, Bbs9, Bcas3, Bcl6, Bmf, Btbd9, Btg2, Btrc,
Cacnb2, Cadm1, Cadps2, Caprin2, Cblb, Ccdc91, Cdc25b, Cdkal1, Cdr2, Chka, Chn2, Chordc1, Cish, Clasp1, Clec16a, Clec4a2, Cmip, Cmss1, Cnksr3, Cobl, Cog5, Col1a1, Col1a2, Col4a5, Col5a2,
Col8a1, Copg2, Crppa, Cryl1, Ctps2, Cux1, Cwc27, Dab1, Dennd1a, Dennd1b, Dio1, Dock5, Dock7, Dock9, Dpyd, Dusp6, Dym, Dync2h1, Eefsec, Efna5, Eif4ebp3, Elp4, Enox2, Enpp5, Epb41,
Epn2, Ercc6l2, Esrrg, Etl4, Evl, Exoc2, Exoc6b, Extl1, Fabp4, Faf1, Farp1, Fbn1, Fbxo27, Fchsd2, Fhit, Fmo5, Fnip2, Focad, Foxa2, Foxn3, Foxp1, Frzb, Fto, Gadd45a, Gadd45b,
Gadd45g, Gcnt2, Gfra3, Glcci1, Glyatl2, Got1, Gphn, Gpm6a, Gucy1b2, Hdac4, Hhex, Hnrnpa1, Hnrnpd, Hnrnpdl, Homer1, Hspb1, Hspb8, Hsph1, Id2, Ier2, Ier5, Inmt, Irak2, Isyna1, Itga6,
Itpr1, Itpr2, Kif16b, Klf12, L2hgdh, L3hypdh, Large1, Ldlrad4, Lin7a, LOC100912031, LOC100912606, LOC102550824, LOC102551251, LOC102553917, LOC102555400, Lpp, Lrba, Lrp2, Lrrc8d, Lysmd4, Mad1l1, Magi3, Map2k5, Mbp, Mcu,
Me3, Mettl15, Mettl8, Mgmt, Mmp24, Mnat1, Msi2, Mta3, Mtmr7, Mycbp2, Dtnb, Myo1d, Myo5b, NAIP3, Nbas, Ncoa1, Nedd9, Nek1, Nfia, Nipal2, Nox4, Nr3c2, Nsd3, Nsmce2, Osgin2,
Palm2akap2, Pard3, Patj, Pds5b, Pdss2, Pdzrn3, Phf14, Phgdh, Pigh, Pim3, Pip4p2, Pitpnc1, Pkn1, Pkp4, Plcb1, Plce1, Pld1, Pnpla3, Poc1b, Pola1, Popdc2, Ppcs, Ppm1h, Ppm1l, Ppp3ca,
Prkca, Prkce, Prkdc, Proser2, Psat1, Psd3, Ptgis, Ptpn4, Ptprd, Ptprf, Ptprk, Ptprm, Qtman, R3hdm2, Rai14, Ralgapa1, Ralgps2, Rasgef1b, Rbm39, Rbpms, Reps2, Rfx3, RGD1559600, Rhbdd1, Rhbdf1,
Rnd3, Rnf213, Rnf39, Rptor, Rragd, Rsad2, Rsrc1, S100a6, Sbf2, Scaper, Scfd2, Scrn1, Senp7, Sergef, Serpina7, Sert1, Sez6, Sfmbt2, Sgpl1, Sh3gl3, Shank2, Sipa1l1, Slc10a7, Slc25a10, Slc25a12,
Slc25a15, Slc25a21, Slc4a1, Slc4a4, Slc6a6, Smarca2, Smim15, Smyd3, Snd1, Snx11, Sorl1, Sox6, Spidr, Spsb4, Srbd1, Srpk2, Srxn1, ST7-OT3, Stau2, Stx8, Stxbp5, Stxbp6, SUPT3, Svil, Syne1,
Syne2, Tasp1, Tbc1d22a, Tbl1x, Tbl1xr1, Thada, Thrb, TIC1, Timeless, Tiparp, Tln2, Tmem119, Tnfaip3, Tppp, Traf6, Trib1, Trio, Tsc22d3, Ttbk2, Ttc27, Ttc7b, Ttc8, Tuba4a, Tubb4b, Ube2e1,
Vav2, Veph1, Vgll4, Vps13b, Vti1a, Wdr70, Xbp1, Xrcc4, Zbtb20, Zdhhc2, Zfhx3, Zfhx4, Zfp36l1, Zfp407, Zfp455l1, Zfp704, Zmym4
